Gene list: K562 MARAVIROC 10UM 24H
Species: Homo sapiens
Database: Enrichr library Sciplex Drug Perturbation Signatures 2025
Set type: genes differentially expressed after treatment with a drug or compound
Resource: https://jaspar.elixir.no/

Up-regulated or higher (499):
STXBP5, RNF138, ARHGEF12, ATP6V0A2, TPX2, CASS4, PIK3C2A, LARS1, FNBP1, HSDL2, LETM1, GPCPD1, TIMM50, TPI1, ZBTB35, KLHDC10, NECTIN2, SCAF11, OSBPL9, LAPTM4B, TRNAU1AP, UBL4A, UBN1, UFL1, IGF2R,
AGK, PNISR, CCDC91, UIMC1, SLC35D4, PRP4K, FTO, CEP57L1, WWC2, SMARCC2, ATAD2, ACER3, RPLP1, KDM2B, DYNC2I1, HBG2, FASTKD1, TAF1D, BAZ1B, HBS1L, PHACTR2, ANTXR2, GNGT1, KCNH5, ELOVL6,
ARHGAP11B, NR6A1, CDH12, TFAM, TGFBR3, SLC6A8, LTBP1, CELSR2, EPRS1, GAPDH, STIM2, SERPINA2, IRAK1, LRIG1, TRIM44, RPL31, SQSTM1, GDA, RBM14-RBM4, MAP4, PLEC, HIVEP1, LBR, RPL14, H2BC11,
LIMS1, DHDDS, TAF3, BLM, DDX10, NCAPG2, DHCR24, TFPI, POLR2B, MED24, EPHB6, RAD51B, P4HA1, PRKDC, RRM1, CENPK, SMARCC1, FAM171A1, UBXN4, MTFR2, VPS54, KAZN, IGF2BP1, FLT1, CANX,
RIOK3, PFKFB4, CSNK2A2, SET, ARAP1, KSR1, GLG1, GTF2I, SKIC3, CTDSPL2, SERPINB9, GFOD1, JARID2, PRKAR1B, ARHGAP18, RAB5A, PLEKHA4, GDI2, GOLGA2, HBG1, ZNF638, PCDH9, UBE3D, ZNF398, KLF9,
TLN1, L3MBTL2, POLR3A, PIGL, LMAN1, MTPN, GRIN2D, ANKRD13A, FAM117B, PAN3, FBXL20, MBD5, WNK1, GON4L, DNAAF5, LONP2, WAC, F2RL3, FLOT2, ANKRD10, POLA2, TFRC, RMDN3, IP6K1, UBC,
VKORC1L1, MDN1, FSD1L, NDC80, NDUFB9, SFMBT2, SLC5A3, APPBP2, PRRC2B, ARFGEF2, EPB41, STK24, GMPR, DNAJC5, CALU, ABCA3, CNTNAP2, RUNX1, CENPE, SCAP, ENOSF1, ADAM10, COMMD7, SMC4, ADAMTS14,
PDPK1, HMGN1, NTAQ1, EEF2, LDHA, SUGP2, PPM1G, ILF3, BCOR, BLVRB, TERF2, NSMAF, NUCKS1, LMO4, NQO1, POT1, LMBRD1, RELCH, HACD3, FGF13, QRSL1, NCOA6, RPL18A, RFWD3, PRDM2,
RTF1, TACC3, NRIP1, ANP32B, MAPKAPK2, NUP160, PUS7L, JTB, PTPN7, BIRC5, EDEM3, TNKS, AFG2A, EHBP1, KNTC1, AGO2, BFAR, RPL37, ARL5A, CHPT1, LIN54, ARID3A, KAT6A, ANP32A, ATP6V0D1,
UBTF, FKBP11, ANK1, CCT2, CPSF6, SPPL2A, CSNK1A1, MACROD1, TXNDC12, NEDD4L, MAST4, DDX6, RCC1, RPS6KC1, RPS3, DNAJA3, STEAP1B, UBE2M, ZFP64, TBC1D5, TMEM181, UBE2E3, RSRP1, AP1S2, PTPRA,
COX15, APTX, RFX2, NAP1L4, GART, MAVS, TAF12, CMC4, LACTB2, ZFAND6, TSG101, PSME3IP1, KLHL22, UVRAG, XRN1, CUL4A, ARPP19, SLC33A1, UNK, FBXO34, CDC7, VPS50, RPS21, SCN9A, TXNDC11,
FBXO17, CHD1L, HNRNPF, RPL38, STIM1, MECR, ANKRD13C, STRBP, AHDC1, SFTPA2, REV3L, NSD2, TCERG1, HECTD1, EHMT1, CD46, RFC5, PRRC2C, MED13, KLHL36, PHC3, WDFY3, CLTCL1, BRIP1, SLC25A37,
KANSL3, TARS1, SNRPB, ZNF397, CHD7, HS3ST3A1, KIF13A, AHI1, BACH2, CALR, ANAPC5, MYB, AKIRIN1, MYH10, VPS13A, CMIP, XKR3, SRBD1, SRPK1, CERS6, UBE3C, VPS72, VDAC3, AK1, LDLRAD3,
PMEPA1, GTF2IRD1, ENO1, UBR5, GNPDA1, PTPRJ, INSIG1, TYW1B, ATG14, NUSAP1, ACTR2, FIS1, ZNF124, LYRM4, PTGES3, OXNAD1, ST8SIA6, GPANK1, HP1BP3, LSM8, NIBAN2, SLC35A4, DYNC1I2, CDK5RAP2, ABL1,
MYO9B, CAND1, USP25, KIAA0232, NUP210, LDHB, PPIG, MOB3A, CIP2A, CHEK1, GABRG3, NRF1, CHCHD10, CBFB, PPP1R12B, ZZZ3, ARFIP2, STAT5B, CKAP5, CALB1, COPA, CA8, CAPN2, COPE, DOCK9,
SYNRG, USP32, DYM, H3-3A, MARCHF3, MIGA1, DYNC1LI1, CNOT6L, PPP2R5C, RPS8, SF3A3, NUP35, SON, BRWD1, KIF18B, VAMP2, ATP7A, TRAPPC8, PRR11, LIN52, YWHAZ, TMEM131, GCN1, SNX9, SMG6,
PDIA6, WASL, SNRNP70, FANCI, DENND4A, LOC112694756, MAPK1IP1L, CUL5, DCAF7, NT5DC3, ARL15, PSME1, ZRANB3, FYB1, FAM120B, POLK, CEP20, PPARGC1B, SRPK2, EMC3, MOB1B, SIK3, BUD23, RSF1, PDCD6IP,
THOC7, SLC44A5, MINDY2, SERBP1, HADHA, EXOC4, FAM135A, ACVR1, DENND5A, CEP85L, USP8, PDZD8, MYO3B, TTL, UPF2, NUP85, TTBK2, BZW2, ILRUN, SLC25A13, INVS, ASAH1, TMEM9B, PROS1, H2BC8,
UBE2R2, GLYR1, TMEM184C, NKTR, EEF2K, CTCFL, ERC1, TOP2B, TRAPPC12, SETX, LARP1B, IGF2BP3, ATPAF1, CDK13, CD59, USP6NL, TIAM2, TCF3, SF3B3, BST2, RBM26, RBM15, BRCA2, SMG1, COLGALT1,
GIGYF2, SNX14, FKBP5, SNW1, PICALM, CR1L, NPRL3, SYK, ZMYM4, NFATC2, ATG7, PCDHB16, CHML, MRTFB, NRDC, NASP, AGAP1, H2AC6, XPO6, SPTLC2, MAP4K3, RREB1, PRAME, MRPL13

Down-regulated or lower (499):
SLC39A11, CNIH3, RAPGEF2, UBE2D2, FBXL2, LARP4, RPN2, DKC1, RASSF1, DDX52, SRRM1, CDC42BPA, ATP2A3, CASK, EPS15, MKI67, RPS23, ZFP36L2, EVI5, WDR26, TPM4, SLTM, ECHDC1, NOL11, FCHO1,
TMEM209, COPS2, MRPS31, ADD1, SLK, GATAD2A, ESD, MAP3K5, DYNC1H1, PDE4D, EEFSEC, ZFR, MYO18B, KATNBL1, ADCY7, ACSS2, UBE2O, ANXA1, KIF21A, CTNNA1, PRMT5, FAM13A, CSPP1, DAXX, ZFX,
PPIP5K2, SORBS1, BCR, NDUFA2, NOL9, CANT1, PAPOLA, TRIM24, NALF1, PPM1E, MED13L, FNDC3B, HIPK2, TJP1, SRSF4, ANO6, ADAMTS3, ELOF1, TMEM165, LRPPRC, MCU, CDC73, HUWE1, EIF3L, RAB7A,
ARHGAP24, MYO16, CENPF, TRA2A, RC3H1, TIMM17A, TMEM63B, ATG10, ANKS1A, VPS26C, CRTC3, TRPS1, DSG2, NFATC3, PDLIM5, DSCAM, TOP3B, KMT2C, CTPS1, JMJD1C, FLNA, SSH1, FUT8, CDC42SE2, RERE,
BRAF, KHDC4, QPCTL, GNPAT, AKAP8, HMGA1, PFKFB3, SRMS, AFF1, STIL, BIRC6, SF3B1, ANK3, CDK12, FBXW7, TNRC18, HID1, MCM3, PNPT1, MARCHF6, GPR107, VGLL4, EXOC2, SHLD1, PSMA1,
NOSTRIN, SIN3A, DNAJC13, MAP1B, RSRC1, CLIC1, RABGAP1L, RAD23B, CCNI, PPIB, SCAF8, ATP2B4, TET3, RCSD1, SMCHD1, SLC3A2, DDX50, AAK1, MZT2A, SLC25A25, USP33, ZRANB2, MRPS27, HIBCH, CHCHD3,
MTM1, NCAPD2, FBXO28, GPHRA, TGOLN2, WDR33, MAP3K4, SPPL3, CNOT2, ZNF83, MYL6, CDC14A, ERP29, USP48, ATP6V0A1, PAIP2, ZFPM2, TMEM50A, EFTUD2, LRRC41, GAB2, RRP36, MCAM, SLC30A5, PRKRIP1,
HSPG2, UGP2, TNIK, MAPKBP1, KDELR1, CRKL, AGO3, TLK1, STRN3, IST1, TMEM161A, TYK2, PCM1, USP3, TRAPPC9, RCC2, NGLY1, PCSK6, POGZ, ZNF652, DCAF6, FBXO5, RBM12B, TRAM2, USP15,
MAP2K5, PTTG1IP, TMEM245, PHGDH, GOLM2, CNOT1, WWOX, PRKCSH, KIAA1958, PDIA3, ITFG2, PPP6R2, NEK1, TENT2, KIF2C, GUSB, TMED10, PRR16, RNASE3, CLIP1, UHMK1, PSMD8, DCLRE1C, NFATC2IP, MED15,
SMAP2, PPP1R9B, ZNF106, HCFC1, PRKRA, EIF3H, SLC25A3, IKZF1, WWP2, INTS11, TMEM108, CAMSAP1, MYDGF, SLA2, LARP1, SGMS1, MYCBP2, ITSN2, JAK2, AFF4, BICD2, CCDC12, TPST2, ARG2, DHX34,
BAZ2B, STAU1, PIBF1, YWHAE, SCAI, SSBP3, PRPF40A, MTMR12, LTAP1, ROCK1, NFE2L2, PRMT2, SEPTIN6, PI4KA, PIKFYVE, CBFA2T3, SACK1A, ARHGAP6, KCTD20, NFAT5, TUT4, UBXN7, PLD3, NPLOC4, LIN28B,
RRAS2, DCAF10, FAF2, EIF4E, NUMB, VEZT, HYCC2, PPP4R1, TMOD3, ARID2, SCFD1, RAB27A, PCSK7, BCL2L1, THADA, AP3D1, CUX1, RPSA, PLCD1, TBC1D32, BICRAL, HNRNPA3, HSPA9, LUZP1, DESI2,
ST3GAL1, CTSB, SASH1, STAM, CD2AP, THRAP3, SOS1, UBE2J2, RORA, FBXO42, ADGRE5, RAD23A, BMPR1A, RNF169, ABO, N4BP2L2, APOC1, SF3B2, AUH, SRSF10, CCNY, GATAD2B, ZNF407, PSMD14, STK38,
USP34, ZC3HAV1, BTBD9, FGD6, PTGES2, DECR1, PARN, SMYD3, ARID4B, MYH9, KDELR2, SCARB1, ANKRD17, ESR2, PDXK, MTMR3, NOP58, NAA25, MAPK6, PAICS, PSMD7, PBK, QRICH1, MYO1D, SPG11,
TMC6, TAF1, XRCC5, IPMK, RBM28, DHX36, PTK2, MSH3, RPL8, TFCP2, RTN3, ABL2, TNPO3, EXOC6, MBNL2, PRELID2, RASSF3, SATB2, HERC4, SNRPD2, ITCH, TTC28, VDAC2, R3HDM2, MTREX,
NAV1, SIPA1L1, PA2G4, HDAC5, NSMCE2, CCDC138, TIPRL, CEP192, IMMP2L, TAF4, ASXL1, MINPP1, SAR1A, PRKAR2B, TSNAX, KCMF1, CNOT6, ZNF292, ST6GAL1, GNB1, SEC24D, RNF216, KANK2, EXOC6B, H4C8,
ACBD6, MTX2, SAMSN1, BMP2K, WHRN, CAPRIN1, RPS7, AKAP9, AP3B1, KNL1, KIF14, SAMD4A, FAM13B, SND1, HDGF, LTBP4, ABTB2, CCDC88A, EZH1, PARP1, HMBOX1, DDX46, DLGAP3, CMTM4, CNOT10,
PUM2, TBCA, PHKB, ZNF609, UBE3A, DDX17, MCM7, SESN2, EZH2, MAML2, PPIL2, VAPA, PSMD5, PPT1, IGF1R, SFT2D2, AARS1, ZW10, OGDH, ASH1L, RNF168, GRAP2, VTA1, SCFD2, VPS13C,
KRIT1, FYCO1, CD63, SSBP2, CDKAL1, AP1G1, POTEF, UTP6, ADD3, MTFR1, CHD4, PKN2, SSR1, SPIDR, TM9SF3, SUMF1, MCPH1, AURKAIP1, DGCR8, DENND4C, TLK2, MTG2, MOB3B, CLINT1, STRN,
MGST3, ADGRV1, RANBP10, MBNL1, RHOT1, CCAR1, RBBP6, CAPNS1, DGCR2, COMT, SENP5, MAP4K4, CLIP2, SLC1A5, PHF20, RNMT, CHD9, PPA1, SPTBN2, ADPGK, ZEB2, AATF, SCD, PRKCA
